# CRCGN017_MCF10A.WT.HP_24H:I19

Organism: Homo sapiens
Source: Harmonizome dataset Carcinogenome Chemical Perturbation Carcinogenicity Signatures
Set type: small molecule perturbation
Association: gene-small molecule perturbation associations by differential expression of gene following small molecule perturbation
Measurement: gene expression by L1000 assay

tributyl phosphate 99.96 um perturbation at 24 h in MCF10A.WT.HP (Carcinogenome)

Increased expression (290):
PTGS2, ADO, AGR2, CXCL2, AXIN1, HBA1, HBB, FZD7, CCL2, BLTP2, CGRRF1, NRBF2, CXCL8, CDH11, CDCA4, MEX3C, RPN1, CXCL3, TDP1, CXCL1, SLC25A5, ACTA2, ARPC5, SYNE2, RFX5,
ARHGAP19, HSPA8, ETNK1, VDAC1, CXCL6, CRYZ, CDC45, PRSS3, CSTF2T, SORL1, PSMA6, EBNA1BP2, JAM2, NTM, VPS28, LHFPL6, CST3, ZMIZ1, PSME2, CNIH3, DMAC2L, MATN2, CERS1, ALG11, CTPS2,
AOPEP, CLEC11A, CDKN1B, TSPAN8, DCTPP1, DZIP1, MED7, EXO1, GTF2E1, DDX10, CRTC3, HOXD11, RCOR3, NCAM2, ZW10, ALDOC, LYPLA1, EIF4EBP1, TRIM32, NDP, HOMER1, ZNF761, ATF5, RBP1, JRKL,
ATP7B, EPS8, EGR3, PRR5L, PPP1R3D, RCOR1, LAMP5, CLDN5, IGFBP4, LAMA2, POU3F2, SNUPN, HOXD10, LIPG, SUZ12, HADH, WSB2, MXRA7, NPY5R, KCNF1, SQOR, NPY1R, ACTR10, PLCG1, NUBPL,
TFRC, GATA4, ZNF200, UBXN2B, GEMIN2, FAM168A, CCNA1, SUV39H1, TEFM, SMYD2, HS3ST1, UBE2W, TNFRSF1B, TCN1, S100A10, IL17RB, TERF2IP, ZFYVE21, SLC12A2, PRPSAP1, BCL10, ASH2L, ALDH1A3, GOLGA8A, NBPF19,
PDLIM1, NEK3, SNX19, MUC5B, COX5A, CALM1, SLC44A1, TMEM168, SUSD6, ASMTL, SLC20A1, EAPP, CEP192, TRIL, LMTK1, LRRC49, GMFB, LYRM1, ZNF532, BRCC3, AAR2, MTFR1, TFDP1, MAPRE1, SPAG5,
DACT1, IFI27, ADRA2A, CTDSP1, NUP93, FAR2, IGF2BP2, MAPK6, HMGB3, FUT8, CALCB, ADGRG2, MTM1, ASXL2, RAMP1, ZNF7, SACS, ZNF432, GLCE, RPS26, GABPB1, ZNF365, AGPS, S100G, VWF,
PADI2, ANK3, PRKCB, MACIR, TBCCD1, ATP9A, THAP1, RAB40B, ZCCHC10, MAN2B2, SPACA9, PLGRKT, VCPKMT, NAA10, ERN2, CBFB, MAT2A, PRSS2, EPHB2, PIGZ, CH25H, PRPS2, HS3ST2, PTPN9, ENOPH1,
ZNF516, TIPIN, ZEB2, BACE1, ATG3, SPATA2L, TIMM9, MACROH2A1, NR2F6, DCUN1D1, CKMT1A, MAPK13, CD99, GTF2H2C, RUVBL1, FAM222B, FCGRT, POLE2, G3BP1, RBM6, BPIFA1, MYL12B, WASF2, TM9SF3, CDKN3,
MSL1, THAP10, BCAR3, GID8, SOBP, CKAP2, LMO2, NPM3, TENT5A, ZNF410, RAP1GDS1, EXD2, RBBP7, MVB12B, FKTN, RPP40, IL1RAP, SLC36A1, RBMX2, CHL1, NUTF2, PIP5K1B, SERF1A, SDF2, FERMT1,
SYNGAP1, RAB11FIP1, SYCP2, KIT, ZNF16, RAB4A, CNDP2, DUSP3, LAMB1, CPZ, TXNL4B, MGP, STN1, ZNF415, GPHN, TUBGCP5, CALML4, ELOF1, HOXB9, FLRT2, CEACAM5, LGI1, RAB22A, CEP76, DCTN5,
NBPF10, CHFR, ZNF536, PTGER2, FAM53C, THSD1, NRN1, ARHGEF40, NKAPD1, DPEP1, TFCP2L1, PPP3CB, DHRS9, CTSC, MIDEAS

Decreased expression (438):
DNAJA3, YME1L1, HMG20B, CD44, TRAPPC3, TIMM17B, CREG1, WASHC4, SMC4, TRAP1, RPA3, MT2A, TUBA4A, ALKBH4, CASC3, TMEM39B, ACOT13, DIPK1A, PLEKHM2, MSN, DCTD, SLC38A10, CACTIN, CASD1, ZNF76,
MOGS, FASTK, GNL2, NUP133, TGM3, SMARCA5, APBA3, GNB3, MRPS15, HGS, CLDN9, NME6, GTF3C1, UCN, DNM2, STAM, MTMR14, RPAP1, CMTR1, MAP3K14, KTN1, CDC34, ABCF1, TXNRD1, GAST,
CUL1, SLC10A1, SP8, CDSN, SIRT6, TFE3, CLTC, TMEM45A, GRAPL, MEAF6, SF3A3, GAL3ST4, DCTN1, USP19, ENO3, ANGPTL3, TNFRSF12A, HSD17B6, SNPH, ZNF91, TSPAN12, PRKAR1B, RSU1, IPO13, PCYOX1,
ALG12, TCHH, EPHX2, SMG9, AGO3, FHIT, SGPP2, RAX, NOP10, CSPG4, SMC6, LTN1, TRPM2, KRT76, NAA15, SPTBN4, MFSD12, KIAA0319L, ERBIN, BHMT2, MAP7D1, CYBRD1, BHMT, PFKM, FOLR3,
CD74, CXXC4, TPSD1, CALY, PFN1, HLA-DMA, DRG2, ACBD4, TMEM131L, APOF, REXO2, OSBPL10, PBX3, CRELD1, TESPA1, MZB1, HOXC13, ICAM1, XPC, CLDN6, LYPD3, YTHDC1, HBE1, NAPSA, AKR1B1,
ACAD10, LMBR1L, EPHB6, LIM2, ORAI3, ZNF574, GSTM2, PIAS4, CNKSR1, COX6A1, DDX51, EBI3, PLEKHA1, AXL, ACVR2B, UNC50, TMEM59L, IL36A, TIMM50, CLPTM1, NISCH, SLC39A1, HPN, PPP2R5E, SCFD1,
THOP1, VPS35L, YRDC, VAC14, VPS33A, PMM1, F13B, TBC1D8, CNGA1, NOCT, CSDC2, NOC2L, KRT6A, TOMM40, ARHGEF12, CEP70, PSMB2, RAD50, AAAS, ATG7, ADORA2A, MAGT1, ZNF580, MTA1, RIC8A,
S100A7, SLC17A3, S100A3, NPPA, CPLX3, LYPLA2, PFDN1, NUP205, MUTYH, FGF6, FMO3, DNAJB6, C4A, RAB3B, CYP11B1, EYA3, MINK1, PCF11, KRT9, UBE2J1, MAP3K3, CHPF2, NQO2, CDK5, OGDH,
SLC16A7, TRPM8, L1CAM, UPB1, SIX6, DDX41, RND3, AKR1C4, TRMT61A, WAC, PSRC1, LMO1, OTC, ATP2C1, LY6G5C, CAMKV, ACSM5, CRHBP, BUB1B, ULK1, HTRA2, DHX40, LECT2, TGFB1I1, TRPV5,
USO1, KRT16, UBL5, DHTKD1, COL9A2, PIEZO1, CASP8, ALDH8A1, PERP, RUSF1, PCNT, METTL25B, ACSM2A, IGF2BP3, DRAM1, SLC28A1, EIF2AK1, P4HB, ANGPTL4, HSPB6, PSORS1C2, GFPT1, NDUFS7, TDO2, BARX1,
CYP21A2, GDF2, MYH9, BAAT, CELSR3, EREG, SLC17A1, COQ8A, TLE5, SHBG, TADA3, SGTA, MLF2, FBXO3, DCHS1, ERV3-1-ZNF117, TRAFD1, BECN1, LRRC31, SLC22A13, ACTC1, CENPC, LRRN2, KLK14, PRSS53,
FAM149A, EEF2, CUL7, CYP3A7-CYP3A51P, EVPL, COPE, FBXO46, DAZAP1, NDUFA7, CYP11B2, PCSK2, RDH16, ZNF750, ABI1, TENM3, LCE2B, SMURF2, PRPF8, CLSTN3, H2BC5, SLC1A3, ECHDC3, TMEM158, GYPC, ALOX12B,
GDF5, PMM2, TARBP1, H1-2, HSD3B2, PPP1R13L, PRSS16, RPS6KB1, MYT1, FAM174B, MRPL44, TGM1, DENND5A, SNX2, MASP2, CCDC86, SLC17A2, CFHR3, GPR162, SH3GL2, URGCP, RNF115, HOXB3, AFM, HPX,
NT5DC3, HSF4, MNX1, NMT2, PHF1, CLIP1, ECSIT, CYP4F2, KPLCE, SCGB1D2, NOL11, DMPK, CDC37, KLHDC3, GLI3, TUBA8, SLC6A12, ESRP2, DOHH, ZNF671, DLK2, PTPRN, CEP170B, UGT1A8, AADAC,
SMIM44, TPRA1, AGO1, FOXE1, TRIM13, ALG8, CNTLN, CALCOCO1, FOSL1, SLC22A11, POU2AF1, AIRIM, OARD1, SSX3, TBX5, SOD1, ZNF430, AARS1, NCDN, F12, PPL, YIF1B, OTOR, APOL3, IFT57,
GCLC, ADGRE1, KPTN, ADIPOR1, CIC, GYS2, BDKRB1, JADE1, CYP27B1, GATA2, KCNH2, RPLP2, CPM, UFSP2, FTSJ3, OSMR, MCUB, GPATCH3, DMAC2, FABP6, ADH1A, AMOTL2, MTPAP, ANKRD28, HTR1D,
SLC10A2, DHX30, PPP1R14B, NRBP1, CYP3A43, GTF2IRD1, USP5, ZNF208, ABCF3, YBX3, ZNF154, LEF1, RAB30, TAF1, TRIT1, SLC7A9, DNASE1L2, AMH, SPCS3, DDX1, TMEM80, SLC12A6, MBL2, PON1, SART1,
ACO1, MAGI1, CLCA2, CREB3L2, SLC4A2, PAM16, ZFHX3, C1S, TBC1D17, CXCL9, HDHD5, ABCG1, BPHL
